Organism: Homo sapiens
Source: Enrichr library SysMyo Muscle Gene Sets
Set type: genes differentially expressed in disease samples or models against controls
Resource: http://sys-myo.rhcloud.com/

Down-regulated or lower (217):
ABCC9, ABLIM1, ACVR1C, ADGRV1, AFF4, AKAP11, ANKRD44, ANO2, AP5M1, AQR, ARHGAP24, ARHGAP42, ASB14, ASB4, ATE1, ATG2B, ATP6V0A1, ATP7A, ATP8A1, ATXN1, BIRC6, BRWD1, C3orf52, CAMK2D, CBL,
CCSER2, CDK17, CDKAL1, CDKL5, CDS2, CEP97, CHIC1, CLCN4, CLOCK, CPEB4, CUL4A, CYSLTR1, DAPK1, DCAF1, DDX60L, DENND5B, DIP2B, EBF3, EDA2R, EPB41L5, EXOC6B, EXPH5, EYA3, FAM217B, FBXO40,
FER1L6, FLJ36000, FNIP1, GALNT13, GAN, GIT2, GPATCH2L, GRAP, GRIA1, GTF2A1, HDAC9, HECTD1, HELZ, HIVEP2, HMBOX1, HSPA12A, IDS, INSYN2A, IPO8, IQCJ, IREB2, KBTBD12, KCNJ2, KCNJ2-AS1, KIDINS220,
KLF12, KLHL15, L2HGDH, LARP4, LCLAT1, LCOR, LINC00472, LINC00702, LMO3, LNPEP, LOC100131234, LOC100271836, LOC100288974, LOC100506023, LOC100507540, LOC100996653, LOC101060596, LOC283887, LOC728752, LRBA, LRCH1, LRCH3, M1, MAPK8, MAS1,
MED13, MED27, MIR181B1, MPHOSPH9, MPP7, MRE11, MTRNR2L1, MTX3, MYOM2, MYOT, NEMP1, NET1, NFAT5, NHLRC2, NIPA1, NLRP10, NRAP, NRIP1, NT5DC3, OCLN, OSBPL3, OTUD3, OTUD4, PADI2, PANK1,
PARM1, PBDC1, PCDHB13, PCDHB14, PDCD6IP, PDE7A, PDK4, PDP1, PEG10, PGM2L1, PHKA1, PIK3R3, PKHD1, PLAAT5, PPP2R3A, PPTC7, PRKCQ, PTPN4, PYGO1, RALGAPA1, RALGAPA2, RALGPS1, RB1, RC3H1, RFX3,
RICTOR, RLF, RMND5A, SACS, SAMD4A, SCAI, SCARNA17, SDCBP2-AS1, SETD4, SLC12A2, SLC40A1, SLC5A3, SLITRK4, SLX4IP, SNORA71D, SNORD115-32, SNORD115-7, SNORD116-14, SNORD116-25, SNORD33, SNORD57, SNORD8, STAM, STRIP2, STXBP4,
SUSD5, SYNPO2, TAB3, TGFB2, THUMPD3-AS1, TMEM131L, TMEM161B-DT, TMEM245, TRAF6, TRIM63, TRMT1L, TSC1, TTBK2, UBE3B, USP24, USP28, USP32, USP38, USP4, VPS13B, VWA8, WDFY3, WDR7, XPO4, XRN1,
ZBTB37, ZBTB41, ZBTB6, ZC3H12C, ZDHHC21, ZFYVE26, ZNF121, ZNF252P, ZNF254, ZNF273, ZNF280C, ZNF280D, ZNF382, ZNF438, ZNF483, ZNF770, ZNF800

Set: MGS260 Human prim myotube FSHD v healthy GSE26145
Study: GSE26145
